AA-03-QM41_10uM
Homo sapiens, Harmonizome dataset NIBR DRUG-seq U2OS MoA Box Gene Expression Profiles

Dose=10uM, Angiogenesis Inhibitors;Inhibitors of Signal Transduction Pathways;IGF-1R Inhibitors targeting IGF1R (Novartis)

Set type: drug perturbation
Association: gene-drug perturbation associations by differential expression of gene following drug perturbation
Measurement: gene expression by RNA-seq

Increased expression (163):
NNMT, NPC2, FDPS, DHCR7, FDFT1, TGM2, SCD, SH3D19, IL18, CTSB, RPL13A, ERG28, TIMP1, MT2A, TMEM97, GRN, SQSTM1, CCN2, ITM2C, RPL34, CTSL, MVD, MS4A15, FTH1, MSMO1,
RPL19, DHCR24, AVPI1, TMSB10, GPX4, SOAT2, EGFL7, PMEPA1, ITGB5, IGFBP7, SERF2, ACSS2, SFTPA2, BEX2, CEBPD, LRRC8A, GLRX, SAA2, GABARAP, LMBR1, FASN, GDF15, HMOX1, HDAC5, MRPL13,
LAMTOR4, FADS2, KIFC3, RPL3, CD63, BEST1, EEF1A1, MUSK, RPL15, SELENOP, RPL23, RPL27A, LAMA1, CITED2, RPL7A, MAFF, ETV4, RACK1, TPT1, PHC2, NOP53, SREBF2, A2M, RPL26, TRAPPC6A,
RPL28, CTSA, QPRT, HLA-A, DBI, LPIN1, PDE4B, HMGCS1, RPS4X, RPS3, TPST1, ITGA3, MFGE8, RPL4, RPL37, CCL3, DMKN, PPP1R15A, LY6E, IER3, ABTB1, AP1M2, GPNMB, TMBIM1, NSDHL,
FTL, SMIM29, ARPC1B, ID3, TIMP2, RPS11, WDR45, ALDOC, FN1, HS1BP3, CSF2, PCYT2, HRNR, SOD2, RPL12, PIK3IP1, CRYAB, HLA-E, RPL10A, CD9, LIMCH1, ECH1, SCARA3, NDRG1, HMGCR,
IFNGR2, RPL5, MGST3, F2R, TNNI3, RPL6, C1S, INSL4, FCGRT, PPP3CA, VAT1, RPS18, RPL32, DHRS3, RPS19, MMAB, RNASEK, SHC1, CTSD, GNAS, DNMBP, DPM3, ALKBH7, GRINA, TLR4,
IL4I1, WBP2, KRT18, SCG5, CTSF, YPEL3, AKR1A1, RSL24D1, CDKN1C, RPL9, MFAP5, FBXO32, PI4K2A

Decreased expression (140):
- NDUFAF8 (NADH:ubiquinone oxidoreductase complex assembly factor 8)
- FOXS1 (forkhead box S1)
- RRM2 (ribonucleotide reductase regulatory subunit M2)
- TPI1 (triosephosphate isomerase 1)
- CENPM (centromere protein M)
- EDN2 (endothelin 2)
- TUBB4B (tubulin beta 4B class IVb)
- HSP90AB1 (heat shock protein 90 alpha family class B member 1)
- DHRS2 (dehydrogenase/reductase 2)
- DTYMK (deoxythymidylate kinase)
- GPC1 (glypican 1)
- TFDP1 (transcription factor Dp-1)
- PRDX1 (peroxiredoxin 1)
- SRMS (src-related kinase lacking C-terminal regulatory tyrosine and N-terminal myristylation sites)
- PFN1 (profilin 1)
- TUBA1B (tubulin alpha 1b)
- JPT1 (Jupiter microtubule associated homolog 1)
- PDZD2 (PDZ domain containing 2)
- PDLIM1 (PDZ and LIM domain 1)
- TPM1 (tropomyosin 1)
- CENPX (centromere protein X)
- ATP5MC1 (ATP synthase membrane subunit c locus 1)
- CHAC1 (ChaC glutathione specific gamma-glutamylcyclotransferase 1)
- GLS2 (glutaminase 2)
- HSPB1 (heat shock protein family B (small) member 1)
- COTL1 (coactosin like F-actin binding protein 1)
- XRCC6 (X-ray repair cross complementing 6)
- LSM7 (LSM7 homolog, U6 small nuclear RNA and mRNA degradation associated)
- FKBP4 (FKBP prolyl isomerase 4)
- EIF6 (eukaryotic translation initiation factor 6)
- DENR (density regulated re-initiation and release factor)
- SUMO2 (small ubiquitin like modifier 2)
- PFDN1 (prefoldin subunit 1)
- CRABP2 (cellular retinoic acid binding protein 2)
- CDC20 (cell division cycle 20)
- MAB21L4 (mab-21 like 4)
- SLC25A21 (solute carrier family 25 member 21)
- ATOX1 (antioxidant 1 copper chaperone)
- HNRNPC (heterogeneous nuclear ribonucleoprotein C)
- AURKB (aurora kinase B)
- UBE2C (ubiquitin conjugating enzyme E2 C)
- OAZ1 (ornithine decarboxylase antizyme 1)
- IPO4 (importin 4)
- TIMM13 (translocase of inner mitochondrial membrane 13)
- HDGF (heparin binding growth factor)
- DYNLL1 (dynein light chain LC8-type 1)
- CCT7 (chaperonin containing TCP1 subunit 7)
- BIRC5 (baculoviral IAP repeat containing 5)
- PRELID1 (PRELI domain containing 1)
- YWHAQ (tyrosine 3-monooxygenase/tryptophan 5-monooxygenase activation protein theta)
- NME1 (NME/NM23 nucleoside diphosphate kinase 1)
- RANBP1 (RAN binding protein 1)
- BOP1 (BOP1 ribosomal biogenesis factor)
- PSMD2 (proteasome 26S subunit ubiquitin receptor, non-ATPase 2)
- HNRNPDL (heterogeneous nuclear ribonucleoprotein D like)
- UQCRC1 (ubiquinol-cytochrome c reductase core protein 1)
- NF2 (NF2, moesin-ezrin-radixin like (MERLIN) tumor suppressor)
- MTHFD2 (methylenetetrahydrofolate dehydrogenase (NADP+ dependent) 2, methenyltetrahydrofolate cyclohydrolase)
- UNKL (unk like zinc finger)
- TAGLN (transgelin)
- PSMC5 (proteasome 26S subunit, ATPase 5)
- PPP1R14B (protein phosphatase 1 regulatory inhibitor subunit 14B)
- LOC112694756 (uncharaterized LOC112694756)
- LMNA (lamin A/C)
- KRT80 (keratin 80)
- MRPS34 (mitochondrial ribosomal protein S34)
- DYNLL2 (dynein light chain LC8-type 2)
- RUSC1 (RUN and SH3 domain containing 1)
- KIF22 (kinesin family member 22)
- CDCA3 (cell division cycle associated 3)
- THY1 (Thy-1 cell surface antigen)
- STMN1 (stathmin 1)
- KRT75 (keratin 75)
- TBCB (tubulin folding cofactor B)
- PFKP (phosphofructokinase, platelet)
- HAX1 (HCLS1 associated protein X-1)
- THOC6 (THO complex subunit 6)
- EIF3B (eukaryotic translation initiation factor 3 subunit B)
- EIF4EBP1 (eukaryotic translation initiation factor 4E binding protein 1)
- UQCR10 (ubiquinol-cytochrome c reductase, complex III subunit X)
- HMBS (hydroxymethylbilane synthase)
- GPT2 (glutamic--pyruvic transaminase 2)
- CPA4 (carboxypeptidase A4)
- RBM14-RBM4 (RBM14-RBM4 readthrough)
- RBM3 (RNA binding motif protein 3)
- POTEF (POTE ankyrin domain family member F)
- COX8A (cytochrome c oxidase subunit 8A)
- RAN (RAN, member RAS oncogene family)
- CSE1L (chromosome segregation 1 like)
- POLR2E (RNA polymerase II, I and III subunit E)
- HNRNPD (heterogeneous nuclear ribonucleoprotein D)
- MRPL57 (mitochondrial ribosomal protein L57)
- SNRNP25 (small nuclear ribonucleoprotein U11/U12 subunit 25)
- ENO1 (enolase 1)
- SNU13 (small nuclear ribonucleoprotein 13)
- SLC25A10 (solute carrier family 25 member 10)
- EIF3C (eukaryotic translation initiation factor 3 subunit C)
- RNF187 (ring finger protein 187)
- TK1 (thymidine kinase 1)
- PSMC3 (proteasome 26S subunit, ATPase 3)
- TACC3 (transforming acidic coiled-coil containing protein 3)
- CIRBP (cold inducible RNA binding protein)
- CALB2 (calbindin 2)
- LIMK2 (LIM domain kinase 2)
- FLOT1 (flotillin 1)
- LIN7B (lin-7 cell polarity scaffold B)
- MELK (maternal embryonic leucine zipper kinase)
- CLDN4 (claudin 4)
- DNAJA1 (DnaJ heat shock protein family (Hsp40) member A1)
- TEDC2 (tubulin epsilon and delta complex 2)
- CALM2 (calmodulin 2)
- ACOD1 (aconitate decarboxylase 1)
- MRPL30 (mitochondrial ribosomal protein L30)
- TAGLN2 (transgelin 2)
- PPM1D (protein phosphatase, Mg2+/Mn2+ dependent 1D)
- SPAG5 (sperm associated antigen 5)
- RUVBL1 (RuvB like AAA ATPase 1)
- UQCC2 (ubiquinol-cytochrome c reductase complex assembly factor 2)
- TPX2 (TPX2 microtubule nucleation factor)
- TUBB2A (tubulin beta 2A class IIa)
- VBP1 (VHL binding protein 1)
- SERPINH1 (serpin family H member 1)
- HRCT1 (histidine rich carboxyl terminus 1)
- MRPL12 (mitochondrial ribosomal protein L12)
- CSDE1 (cold shock domain containing E1)
- TRIM6-TRIM34 (TRIM6-TRIM34 readthrough)
- SDC1 (syndecan 1)
- TOMM5 (translocase of outer mitochondrial membrane 5)
- SNRPB (small nuclear ribonucleoprotein polypeptides B and B1)
- PSRC1 (proline and serine rich coiled-coil 1)
- MCM5 (minichromosome maintenance complex component 5)
- PCBD2 (pterin-4 alpha-carbinolamine dehydratase 2)
- WNT11 (Wnt family member 11)
- TRIM28 (tripartite motif containing 28)
- KIF20A (kinesin family member 20A)
- PSMD3 (proteasome 26S subunit, non-ATPase 3)
- HSD17B10 (hydroxysteroid 17-beta dehydrogenase 10)
- AP2M1 (adaptor related protein complex 2 subunit mu 1)
- VPS72 (vacuolar protein sorting 72 homolog)
- HAUS8 (HAUS augmin like complex subunit 8)
